Set: ATM KO MOUSE GSE2118 SAMPLE 2724
Species: Mus musculus
Database: KEA3, kinase perturbations GEO library
Content: genes that change after a single kinase is perturbed (GEO study)

Genes (249):
Ncbp2as2 Fmc1 2210419D22Rik Micos13 Aamp Aass Abcd3 Acss1 Acta1 Actb Actc1 Actn3 Adcy6 Agt Ak1 Amy1 Anxa2 Ap5s1 Apoe Arpc4 Atp13a2 Atp1a1 Atp2a1 Atp2a3 Aup1
B2m Banf1 Bcat2 Bpifa2 Calca Calm1 Ca12 Ca6 Casq1 Ccl9 Ccr6 Cd24a Cd74 Cd79a Ceacam1 Chchd10 Chia1 Chtf8 Cldn8 Cmpk1 Copa Copz2 Cox6a2 Cpd Creb3l1
Creld2 Crisp1 Ctsl Ctss Cyb5r3 Cyp2f2 Dap Dcn Dnajc10 Dnase1 Dpm3 Dynll1 Dynll2 Dynlt1a Echs1 Edf1 Eef1a2 Eef1d Eef2 Eif4ebp2 Elob Eno3 Ergic1 Etv1 Fastk
Fhl1 Fkbp11 Fth1 G6pc3 Gapdh Gcdh Ggh Ginm1 Glycam1 Gm11353 Ighv1-74 GM20341 Ftl1-ps2 Gm2a Gm6570 Gm7592 Gne Grb7 Gsn H1f2 H19 H2-Aa H2-D1 H2-K1 H2-K2
H2-Q2 H2-Q7 H2-Q8 H2-T22 H2af-ps2 H2ac6 H2bc4 Hbb-b1 Hbb-b2 Hint1 H3c14 Hk1 Hmgcl Hsp90ab1 Hsp90b1 Idh2 Ifi27 Ifitm3 Ighg Ighg1 Ighg2b Igk Igk-V1 Igkv16-104 Igkv4-55
Igkv4-58 Igkv4-59 Igkv4-68 Igkv4-70 Igkv4-71 Igkv4-72 Igkv4-91 Igkv6-15 Igkv6-23 Inmt Inpp5k Jtb Kcnk1 Kdelr1 Krt86 Krtcap2 Laptm5 Lgals1 LOC100045292 LOC100503923 Ltbr Ltf Ly6c1 Lyz2 Mdh2
Mlph Mup3 Mup4 Mup5 Myh1 Myh4 Myl1 Myl12b Myoz1 Ndufb9 Ndufv3 Nfib Nfix Npdc1 Nupr1 Oat Prol1 Pgam2 Pglyrp1 Phlda1 Phyh Pigr Plac8 Plk3 Pnliprp1
Ppa1 Prom1 Psap Psmd7 Pth Ptms Pura Pvalb Pygm Rab3d Rabac1 Rere Rhoq Rpl10 Rpl19 Rpl23a Rpl27a Rpl28 Rpl34 Rpl36 Rpl37 Rpl41 Rpl6 Rpl8 Rplp0
Rplp1 Rps10 Rps23 Rps26 Rps28 Rps3 Rps5 Rps7 S100a6 Scd2 Scgb1a1 Sec13 Sec31a Sec61a1 Serpinh1 Sft2d1 Sgta Six2 Slc25a39 Slc25a4 Slc35h1 Slc50a1 Smr3a Sprr2j-ps Srpra
Ssr3 St3gal1 St3gal4 Stard10 Tcn2 Tg Tle5 Prp2 Tmem176a Tmem176b Tmem230 Tmem97 Tnnt3 Tomm34 Tspan7 Tubb5 Txn1 Ubb Ube2h Uqcrh Vps29 Xbp1 Yif1a Znhit2
